Organism: Homo sapiens
Source: Harmonizome dataset LINCS L1000 CMAP Signatures of Differentially Expressed Genes for Small Molecules
Set type: small molecule perturbation
Association: gene-small molecule associations by differential expression of gene following small molecule perturbation
Measurement: gene expression by L1000 assay

Increased expression (34):
- 1060P11.3
- ADGRE5 (adhesion G protein-coupled receptor E5)
- ALDH1A1 (aldehyde dehydrogenase 1 family member A1)
- ARAP2 (ArfGAP with RhoGAP domain, ankyrin repeat and PH domain 2)
- BGN (biglycan)
- CHI3L1 (chitinase 3 like 1)
- CHORDC1 (cysteine and histidine rich domain containing 1)
- CYP4B1 (cytochrome P450 family 4 subfamily B member 1)
- ECM1 (extracellular matrix protein 1)
- EMP1 (epithelial membrane protein 1)
- FOSL1 (FOS like 1, AP-1 transcription factor subunit)
- GEM (GTP binding protein overexpressed in skeletal muscle)
- GPRC5A (G protein-coupled receptor class C group 5 member A)
- GUCY1A1 (guanylate cyclase 1 soluble subunit alpha 1)
- HOPX (HOP homeobox)
- MCTP1 (multiple C2 and transmembrane domain containing 1)
- MECOM (MDS1 and EVI1 complex locus)
- MMP12 (matrix metallopeptidase 12)
- NTRK2 (neurotrophic receptor tyrosine kinase 2)
- PCDH9 (protocadherin 9)
- PELI1 (pellino E3 ubiquitin protein ligase 1)
- PTN (pleiotrophin)
- RNASE1 (ribonuclease A family member 1, pancreatic)
- RPS6KA2 (ribosomal protein S6 kinase A2)
- S100A2 (S100 calcium binding protein A2)
- SFTPA2 (surfactant protein A2)
- SFTPB (surfactant protein B)
- SFTPC (surfactant protein C)
- SLC39A8 (solute carrier family 39 member 8)
- SPARCL1 (SPARC like 1)
- SPINK1 (serine peptidase inhibitor Kazal type 1)
- ST3GAL5 (ST3 beta-galactoside alpha-2,3-sialyltransferase 5)
- XIST (X inactive specific transcript)
- ZEB1 (zinc finger E-box binding homeobox 1)

Decreased expression (34):
ALDH6A1, AZGP1, BLVRA, BNIP3L, CD44, CDC25B, CHMP4A, CLDN10, COL1A1, CRYAB, DDX3Y, EIF1AY, EIF5A, ERBB2, FABP4, FOLR1, FST, GPX3, HERPUD1, KDM5D, MDK, NIPSNAP1, NREP, PCNA, PDGFC,
PDZD2, RBKS, RBP4, S100P, SERPINE2, SFRP1, TYMS, VCAN, WNT5A

Gene list: BRD-K16189898_CHIR-99021_HEPG2_24_h_10_um
